# Genes Up-Regulated In Foxp2/Olfm3-expressing Neurons Of R6/2 Vs WT PMID32681824

Organism: Homo sapiens
Source: Enrichr library HDSigDB Human 2021
Set type: gene signatures collected for Huntington's disease research
Resource: https://www.hdinhd.org/

Genes (255):
GRIA4, XRN1, CACNA1B, PAFAH1B1, ZMYM4, MED13L, CNTN6, RIMS1, IGF1R, CNTN4, PCDH9, COG5, THSD7A, HCN1, PHF20L1, SOBP, PPM1H, SUPT3H, RTN3, EPHA6, TNRC6B, ST7L, PLXDC2, OSBPL9, PCDH11Y,
RALYL, KMT5B, GNAQ, DSCAM, TMEM196, SNTG1, MARK3, EPHA5, PLCB4, SOS2, ZC3H12B, PARP8, KLC1, TNR, ACADSB, CDK14, SCAPER, CREBBP, CLASP1, SCN9A, MEMO1, ACYP2, CCNL2, PUM1, GRM8,
ZNF804A, DYNC1I1, GNAS, GPM6A, KCNB2, BTAF1, GRIA1, EML6, DPYD, DCAF5, HELZ, MSI2, AGBL4, CAMK2D, EDIL3, PRKCA, PRRC2C, FCHSD2, BAZ2B, STK3, CHD9, PTPRD, KLF12, CNTNAP2, PRKG1,
ITCH, ARB2A, KCNH7, RUFY3, PAK5, GPATCH8, PSME4, ELAVL3, DDX5, RBM39, PHF21A, MAGI2, CACNA2D1, CUX2, TRIP12, PDZRN4, MAGI3, UBE3A, TTC28, VPS13A, ASTN1, KDM6A, CSMD2, CDH18, DMXL1,
KLHDC10, FRMD5, SGIP1, LRCH3, NKAIN3, FMNL2, EEF1A1P5, FBXL17, MAP2, USP34, IRF2, PAN3, RANBP17, CDC42BPA, MIX23, LHFPL3, CNOT2, MEI4, NCOA2, DSCAML1, APC, SLC8A1, PPP6R3, NCAM2, SLIT1,
GRID2, EHBP1, FGD4, PDE1A, LIN7A, AKAP6, NPAS3, ZFHX4, BBX, KIF1B, MGAT4C, FOXN3, MKLN1, TENM3, GSK3B, PCDH11X, CDH2, BICD1, LRFN2, RBM6, TMEM117, BRINP3, GBF1, NR6A1, ARID5B,
JAZF1, CLASP2, FAM193A, KCNC2, SEMA3A, CUX1, SRGAP3, PPFIA2, DMD, PID1, TRA2A, PTBP2, NALCN, CPEB3, SNRNP48, MITF, PPP2R2B, ROCK1, SMCHD1, IKZF2, PRICKLE2, GABRB1, TRIP4, LRFN5, TAF15,
TTR, DOK6, CDH12, STRN3, ZFHX3, CNTN3, MAPK10, MEIS1, MSANTD2, ERC2, FGF12, MED12L, XKR4, EEF1A1, MCTP1, ST7, UTY, YWHAE, DNAAF9, GULP1, PPP2R3A, SPHKAP, NKAIN2, NXPE4, ENAH,
QTMAN, CNTNAP5, ANKRD12, PCSK1N, HSPA8, MT-CO3, PDSS2, CADM1, LRIG2, EIF4G3, GARNL3, ZNF804B, REV3L, CCDC85A, RNF216, MID1, SENP6, NIPAL2, OGT, LPP, NSD3, KANSL1, HIVEP3, RALGAPA2, WDFY3,
MT-CO1, XPR1, LINGO2, ANK2, NAV3, ZNF704, SETBP1, FARP1, SLIT2, NLGN1, EXOC6B, SMYD3, RSRC1, GUF1, DENND1A, RERE, TCF4, ZBTB20, DNAJC1, RBM5, P2RY14, SRGAP2, GMDS, ATAD2B, SFMBT2,
FRMD4A, CDH10, CFAP54, ERC1, CMIP

Study: PMID:32681824
